Set: BRD-K03449891_foretinib_HT29_24_h_1.11_um
Species: Homo sapiens
Database: Harmonizome dataset LINCS L1000 CMAP Signatures of Differentially Expressed Genes for Small Molecules
Set type: small molecule perturbation
Association: gene-small molecule associations by differential expression of gene following small molecule perturbation
Measurement: gene expression by L1000 assay

Increased expression (121):
ABCC6, AKR1C1, AKR1C2, AKR1C3, ALDH2, AMIGO2, ANXA4, ARMCX1, ARMCX6, ATP9A, BLNK, BTG1, CCNG2, CDH1, CES1, CFB, CHRDL1, COQ8A, CP, CTSH, CYP1B1, DDAH2, DDX3Y, DEFB1, EFNA1,
ELF3, ENPP1, EPS8L2, ERBB2, FAM13A, FAXDC2, FGA, FGB, FGG, FHL1, FOLR1, FOXO4, GLRX, GLUL, GNA15, GPX3, GSN, HNMT, HOOK2, HPGD, IDH2, IFI6, IL17RB, ISG15, KDM5B,
KYNU, LDOC1, MAF, MINDY1, MST1, MVP, N4BP2L1, NFIB, NIPSNAP1, NUPR1, ORAI3, PBLD, PDGFC, PECR, PGGHG, PHYH, PIK3IP1, PLPP3, PNRC1, PPCS, PROM1, PRSS8, PTN, PTPRK, QPRT,
RAB13, RAB25, RAB4A, RAP1GAP, RARRES1, RBM47, RCBTB2, RNASET2, RNF128, RPL31, RPS4Y1, RSRP1, SAT1, SCD, SEL1L3, SELENBP1, SELENOP, SERINC5, SESN1, SH3BGRL, SINHCAF, SLC67A1, SLPI, SOX4, ST6GAL1,
SULT1A1, SULT1C2, SYBU, TACC2, TFPI, TMPRSS3, TNFSF10, TNNT1, TPD52L1, TPM1, TPM2, TRIM2, TRPM4, TSC22D1, TSPAN31, TTC39A, TXNIP, VNN1, WDTC1, WLS, YBX3

Decreased expression (87):
RRM2, TMPO, CCNB2, CENPN, SRM, H2AX, MYBL1, CDKN3, NCBP1, CHEK1, MAD2L1, LTF, FKBP11, NCAPH, RGS4, BUB1, CDCA3, ITGB1BP1, FABP5, DONSON, RFC3, WARS1, MCM10, EXO1, PAICS,
SHCBP1, PLK1, HSPA8, APOBEC3B, CENPU, SMC2, BLMH, CHORDC1, FEN1, POLR3K, PARP2, XIST, MAK16, CDC6, POLE2, CEP55, SPC25, HPRT1, DLC1, PBK, IARS1, RAD51, NCAPG, CDC25A, TIPIN,
ATAD2, MKI67, DTL, CXCL1, TPX2, MMP9, FOSL1, KIF20A, MELK, MCM6, MYBL2, CCNE1, EGR1, GCLM, GINS2, MICAL2, S100A12, CDC7, DLGAP5, MCM4, CHAC1, OIP5, BRCA1, CCNA2, CENPA,
ECT2, CTNNAL1, BIRC5, TCN1, CDK1, SKP2, EIF2S1, KIF23, CCNE2, FANCI, ODC1, YKT6
